# IL13

Organism: Homo sapiens
Source: Harmonizome dataset LINCS L1000 CMAP CRISPR Knockout Consensus Signatures
Set type: gene perturbation
Association: gene-gene associations by differential expression of gene A following perturbation of gene B
Measurement: gene expression by L1000 assay

interleukin 13. This gene encodes an immunoregulatory cytokine produced primarily by activated Th2 cells. This cytokine is involved in several stages of B-cell maturation and differentiation. It up-regulates CD23 and MHC class II expression, and promotes IgE isotype switching of B cells. This cytokine down-regulates macrophage activity, thereby inhibits the production of pro-inflammatory cytokines and chemokines. This cytokine is found to be critical to the pathogenesis of allergen-induced asthma but operates through mechanisms independent of IgE and eosinophils. This gene, IL3, IL5, IL4, and CSF2 form a cytokine gene cluster on chromosome 5q, with this gene particularly close to IL4. [provided by RefSeq, Jul 2008] (NCBI Entrez Gene Database, 3596)

Increased expression (250):
GNAS, TACSTD2, LCN2, MAL, CXCL8, HLA-DQA1, WASHC4, S100A8, COG7, ALOX5AP, LXN, S100A9, LTF, GPRC5A, NEBL, CXCL13, ANXA1, THBS2, SELL, S100A10, INHBA, ZNF91, FABP7, SERPINA3, IKBKE,
HNMT, TNFAIP3, CD55, SERPINB8, RPS27L, ATP6V1D, SAMHD1, CRYAB, CEMIP, ARHGEF6, OPTN, ANXA3, ZMAT3, CD3D, CHGB, SLPI, SLC6A14, STIMATE, RGS10, SPOCK2, CAPN3, S100P, PHYH, TGM2, KLF9,
DNAJB9, GNA13, RARRES1, HACD1, TPM4, IFITM3, KLF6, TSPAN31, MAP1LC3B, AKAP8, SOX10, GPX3, PEG10, C3, CHD7, GZMK, CD53, IDI1, GASK1B, ADAM10, GPR171, RARRES2, FYB1, CSTA, RFTN1,
NFATC3, ARMCX1, CCNG1, LTB, ARHGEF3, EVI2A, VLDLR, RNF125, CDKN1A, MMP8, PIGP, TCTA, SPRR3, IL6ST, MRPL33, RRS1, PLAUR, CCN2, CDH3, CD48, FN1, ATP5F1C, KRT7, RPL36, YME1L1,
IFI44L, TNNC1, RCAN1, SVIL, ACTA2, CYP1A1, PEG3, ZNF652, S100A7, SLC12A8, NR1D2, TNFSF10, SEMA3B, HSPB8, CORO1A, CREM, DHRS9, GYG1, DHTKD1, MPHOSPH8, ALDH1A3, CCR5, GMFG, RPL26L1, CFAP20,
LRRN3, ARL6IP5, NSA2, MYO5A, CCL20, POLR2I, ISG20, POLDIP2, COX17, PHF11, ITGAM, PRSS23, CNPY3, KYNU, SLC29A3, ITGB2, IER3, FOXO1, GLIPR1, RSL1D1, EIF5, NME4, C19orf53, MRPS33, RNASET2,
CD59, MYO1B, RBMS1, PEBP1, TIMM8B, SLC2A5, CEACAM1, ZIC1, SLC19A2, RAB31, MED6, IGFBP3, KRT81, PTBP3, PALLD, STAM, NTM, LYRM4, ATP5F1E, SERPINB1, FRS2, PSMA7, WIF1, PTGES, PPM1H,
COQ8A, AK1, CCNB1IP1, TCN1, CBFB, RGS4, FCN1, CD52, COX4I1, SERPINA5, LCK, KLK6, MUC5B, CD2, NPIPB3, RETREG1, FMO2, PRNP, DEFB1, RPL36AL, STAT4, SLA, IFI27, GABRP, ATP10A,
ABCG2, PRPF18, AP1S1, SIRPG, ARHGAP15, ABHD4, TRMT2B, UGP2, UQCRH, ATP6V1G1, TIMP3, MUC5AC, RPS25, LZTS3, STAC, WIPI1, DCHS1, HSPD1, TGFBR2, CD200, CD14, HLA-DPA1, CEACAM8, NMRK1, MAN1C1,
GPSM3, MXRA7, DEFB4A, PSMB8, ZNF706, NR4A3, ARPC3, ZNF394, GYPC, RPP38, WSB2, SLC35D2, SPATS2L, NELL2, NHP2, PLP1, NDUFB1, SNHG14, NDRG4, DHRS2, CPVL, GALNT3, ATP6V0E2, MIR22HG, BPIFA1

Decreased expression (248):
SSBP2, GAPDH, PTGS2, DNAJA3, FGFR3, SLC3A1, ANPEP, RRAGA, ABCC4, TPSAB1, GJA1, SLC6A8, HEPH, ARNT2, ADIRF, TBL1XR1, SCGB1D2, AQP1, ACADVL, MMP1, IGFBP2, MAOA, ANKRD10, XK, COL1A2,
CEBPA, RNASE1, HELLS, GRAMD4, CA2, SPON2, NTS, TXLNA, DGKZ, GATA2, JCHAIN, SI, MAT2A, HMGB3, NOTCH2, LTBP2, LUC7L3, AGRN, GUSB, TFPI, SDC4, EIF5A, PLXNB2, SERPINE2, ZBTB18,
MTCL1, GTSE1, AKR1C3, AKR7A2, INSIG1, FASN, IMPA2, IGSF3, HMGCS2, KANK2, BCAT2, PFKFB3, PDLIM4, ATP1A1, CPB1, TPBG, TMSB15A, GSDMB, CHN1, FOXM1, STK25, VCAM1, THOC6, KIAA0930, SOX9,
CCNF, WASF1, DHCR24, EHD2, KRAS, COL6A2, MFHAS1, GRAMD1C, RACGAP1, RAD51AP1, EVA1B, CCNL2, FANCG, FABP1, C2CD5, RBBP8, WDR13, GSTM3, NSD2, PLCB3, INTS1, GNA11, AKR7A3, GLOD4, ZMIZ1,
SPINK1, ARGLU1, NPY1R, ECT2, BICC1, DDAH1, COL3A1, CDC25B, FGFR2, ABCA2, LAMA5, ARHGAP29, ITPR3, CCNG2, THAP9-AS1, HPGD, PDZK1, TYMP, TWIST1, SLC7A8, CPT1A, SULT1C2, SACS, ITPRID2, TFF3,
JAG2, CD40, BCAP31, LY6E, SLIT2, COLEC12, GALNT10, TMEM164, EHBP1L1, NDC80, MACROD1, FBLN2, ZEB1, DPYSL2, NAA40, CST3, DNAJB14, SCGB2A2, ISYNA1, CDKN2C, CLU, RERE, CERK, MRPS30, DLG5,
MGLL, MMP3, ZWINT, REEP1, HS2ST1, RNF19B, PMP22, FOXF1, PRODH, MBD1, FBXO5, TYMS, EGLN3, APOB, RGS13, VCL, METRN, MMRN1, HDHD5, SPRY1, HSD17B2, NRGN, SHOX2, HOXC6, TIMELESS,
SLC37A4, DHRS11, P4HB, APLP2, CDC42BPB, MN1, SEMA6A, ORC1, CPA3, ZNF395, TMA16, SREBF1, ELAC2, ATG4B, HMGN5, EPHX2, S100PBP, PSPH, AOC1, BAD, SMARCA4, ZZEF1, DAPK1, CDC42EP3, NTRK2,
TRIM28, GOLPH3L, EML3, TNKS, CBX1, PPA2, SLC39A14, ADCY9, SKIC2, IFT74, DNMT1, EFNB2, CHP2, MBOAT7, TSPAN5, PTGS1, HIC2, CFH, ITGA7, TRAPPC3, HMCES, USP22, SFI1, MMD, UBA1,
NXF3, SKP2, TENT4A, BCR, KIF20A, PNISR, FBLN1, FKBP1B, LMNB1, TM4SF4, MATN2, ZNF217, RPS6KA5, PBK, NDRG1, LAMC1, SLC4A4, CLIC2, TSC2, BLTP1, SGSM2, SNRNP70, TNFAIP2

Link: https://ncbi.nlm.nih.gov/gene/3596
